Organism: Mus musculus
Source: Enrichr library HDSigDB Mouse 2021
Set type: gene signatures collected for Huntington's disease research
Resource: https://www.hdinhd.org/

Genes (22):
Mreg, Fam76a, Igfbp5, Fmod, Tnc, Add1, Maf, Fxn, Snx4, Pfkl, Cyb5r3, Ppt1, Rab31, Laptm5, Cx3cl1, Dpy30, Dpp3, Gprc5b, Lrp11, Spag1, Cpsf4l, Dcaf7

Gene list: Down-regulated Genes In Cerebellum Of Dox Treated FRDAkd Vs WT Mice At 20 Wk GSE98790
Study: GSE98790
